Organism: Homo sapiens
Source: Enrichr library Disease Perturbations from GEO
Set type: genes differentially expressed in disease samples or models against controls
Resource: http://www.ncbi.nlm.nih.gov/geo/

Up-regulated or higher (283):
RTL8C EIF1 LSM7 MRPL15 PSMD10 LDOC1 CCN2 C11ORF48 G3BP2 TCEAL8 HNRNPH1 ARMCX1 C1D MSN PTTG1 KRT18 HINT1 RTN4 STK26 RPS4X CLIC1 ESD UBQLN2 ACOT9 AP1S2
IAH1 TOMM6 ARMCX2 TCEAL2 UTP14A TYW3 RBBP7 SERPINB9 SSR4 USP9X FGF13 H4C3 PPIL3 PGRMC1 HPRT1 ATP5MK PDZD11 ELOC GPC4 HIF1A PRAG1 SLC39A10 RPL39 TSPAN6 ANOS1
LOC101927668 LEFTY1 FHL1 RAB9A EGR1 DYNLT3 YWHAZ HMGB3 FTL NXN SAT1 RAD51AP1 TERF1 SMARCA1 NAP1L3 COX5A CTPS2 YWHAQ H3P6 ACTA1 FABP5 JADE3 COX6B1 SF3B5 ATP6AP2
AIFM1 S100A10 LOC100506948 ALDH9A1 DCPH1 NARS1 BEX2 NANOG MMP1 SEPHS2 APOO MIR1244-3 MYL12B PODXL CDIPT SKP1 PPA1 PHF6 DAZAP1 RPLP1 RPS5 HNRNPH2 ADM ITM2B FAR2P2
UBC NXT2 RPS29 GJA1 KLHL15 AMOTL2 ATP5PF NDUFA1 SNHG14 TUBA1A HCCS BEX1 ARPC3 KHDRBS1 MORF4L2 STAG2 MAGED1 EIF2S3 EDNRB FOS ZNG1A PBDC1 TUBA4A COX7B TCEAL4
DDX21 SERINC5 AMMECR1 LYPLA1 KPNA2 TOMM5 ESRG GPRASP2 ZIC3 GSPT2 EIF3CL NLGN4X ACTB IRF2BPL NIPSNAP2 CCN1 MRPL14 SNRPG TMSB15A TBCA SNRPD2 BEX5 COX6A1 TMEM47 LOC728613
UQCRFS1 CAVIN3 CFL1 CDCA7L CD81 MT-ND4 LAMC1 SMIM10L2B GNG5 RAP2C TIMM10 SEC31A PCSK9 RND3 SYAP1 TCEAL9 PGAM1 TXLNG SLC3A2 VASH2 ARMCX6 DEGS1 ANXA2 ACTC1 MRPL3
ARMCX3 MMGT1 CRIPTO3 PDCD10 RFLNB CCNB1 UBE2A PJA1 GPM6B ATP11C YWHAG FZD5 BCAP31 HTATSF1 FZD7 DDX39B USP11 KIF4A PFN2 MT-CO1 ATP5MJ C19orf53 CKS2 CCNG1 POP7
MAGT1 PPM1B BEX4 PRDX4 LOC100505937 LEFTY2 TAGLN TMSB10 FUNDC1 RPS18 HSD17B10 PIGY SMS OLFML3 NBDY MT2A ACTG1 MYL12A DDX3X MEST PABPC3 RPL36A LAGE3 PRPS1 CFAP95
ADGRG2 VAMP7 RPL10 NTS MT-ND2 VBP1 UPF3B TMSB4X LGALS1 COX7A2 GLA PMAIP1 BEX3 PDLIM1 WDR44 IFITM1 OLA1 SLC2A3 VIM SLC25A5 MT-ATP6 RPSA NDUFB11 EIF1AX CAV1
NQO2 GNG10 CRYZ PLS3 HMGN4 PGK1 MT-CO2 FLNA EPCAM UQCR11 MT-ND3 GPX4 SLC7A5 IER2 UBA1 BOD1 APELA LRRN1 EOLA2 OAT TDG UBA2 THOC2 RSL24D1 PIN4
PDHA1 NAA10 MCTS1 H2AZ1 NTPCR DKC1 HMGB2 TMEM14B

Down-regulated or lower (317):
AARS1, AASS, ACAA2, ACAT2, ADH5, ADSL, AHCY, ALDH7A1, ALDOA, ANP32B, ATIC, ATP5F1A, ATP5F1B, ATP5PB, ATP5PO, AURKA, BASP1, BLCAP, BLOC1S5, C2CD5, CBX1, CCNB1IP1, CCT2, CCT3, CCT5,
CCT6A, CDC20, CDH3, CDK2AP1, CEBPZ, CETN3, CHCHD2, COA7, COMMD7, COX7C, CPNE1, CSDE1, CSE1L, CSRP2, CTNNBL1, CYP26A1, DARS1, DDIT4, DDX17, DDX27, DDX3Y, DDX5, DENR, DHX9, DNAJA1,
DNMT3B, DPF2, DPM1, DPPA4, DROSHA, EBPL, ECHS1, EDF1, EEF1B2, EEF1D, EEF1G, EEF2, EIF1AY, EIF2S2, EIF3D, EIF3E, EIF3L, EIF4A1, EIF4A2, EIF4A3, EIF4H, EIF5, EIF6, EMG1, ENO1,
ENOPH1, EPB41L4A-AS1, ERP29, ERVH48-1, ESF1, EXOSC7, FAU, FBL, FEN1, FKBP3, FLVCR1, FTH1, FTH1P5, GAPDH, GCSHP5, GDI2, GGCT, GINS1, GLOD4, GNL3, GTF3C6, HACD3, HAT1, HDAC1, HLTF,
HMGN2, HMGN3, HNRNPA1, HNRNPA1L2, HNRNPA2B1, HNRNPAB, HNRNPC, HNRNPD, HNRNPH3, HNRNPK, HSD17B4, HSP90AA1, HSP90AB1, HSPA4, HSPA8, HSPD1, IARS1, ID1, IDH1, IDH3B, IFITM2, IFITM3, ILF2, IMPA2, INTS13,
JARID2, KHDC4, KIT, KYAT3, L1TD1, LDHA, LDHB, LOC100510649, LTA4H, MALAT1, MAPRE1, MCM2, MCM7, MELK, METAP1, MGME1, MPHOSPH10, MRFAP1L1, MRPL10, MRPL32, MRPS9, MSH2, MT-ND6, MYBL2, MYL6B,
NACA, NAE1, NAP1L1, NASP, NDN, NDUFS2, NDUFS5, NDUFS6, NGRN, NLRP2, NME1, NOLC1, NONO, NOP53, NOP56, NOP58, NOSIP, NPM1, NPTN, NSA2, NUCLEOLIN, NUDC, NUP35, ODC1, PAICS,
PAPSS1, PCLAF, PCNA, PDIA3, PDIA6, PEG3, PFDN4, PFDN5, PHGDH, PIH1D1, PNN, POU5F1P3, PPIA, PPP1CB, PRDX3, PRDX6, PROM1, PSMA4, PSMA7, PSMB6, PSMC5, PSMD4, PSMD5, PTGES3, PTMA,
PTMAP5, PTTG1IP, QARS, RAB13, RAB5IF, RACK1, RAE1, RAN, RARRES2, RARS1, RBM25, RBM34, RBM4, RNF114, RPL11, RPL12, RPL13A, RPL13AP6, RPL14, RPL15, RPL17, RPL18AP3, RPL19, RPL22, RPL23,
RPL23A, RPL24, RPL3, RPL30, RPL31, RPL34, RPL36AL, RPL4, RPL41, RPL5, RPL6, RPL7A, RPL8, RPN2, RPS12, RPS17, RPS21, RPS23, RPS24, RPS25, RPS26, RPS3, RPS3A, RPS4Y1, RPS6,
RPS9, RPUSD4, SACK1D, SCAF8, SEC11A, SEC23B, SEC31B, SEPHS1, SERPINH1, SFRP1, SKA3, SLC7A3, SNHG1, SNHG16, SNHG17, SNHG6, SNHG8, SNRPD3, SNX5, SOD1, SPINT2, SRP14, SRSF2, SRSF3, STAU1,
TAF1D, TALDO1, TARDBP, TATDN1, TBC1D23, TCP1, TDP2, THYN1, TIMMDC1, TMED9, TOMM20, TPT1, TSPAN13, TUBA1B, TUBA1C, TUBB2A, TUBB3, TUBB4B, TUBB6, TXN, U2AF1, UBA52, UBE2C, UGP2, UHRF2,
UNG, UQCRC1, UQCRH, USO1, VDAC2, VRK1, XRCC5, YBX1, YTHDF1, YWHAB, ZFAS1, ZIC2, ZNF146, ZNF217, ZNF286B, ZNF559, ZWINT

Set: mytonic dystrophy Type 1 DOID-11722 human GSE7179 sample 1049
Study: GSE7179
